# CPC014 HEPG2 6H-s1014-10.0

Organism: Homo sapiens
Source: Enrichr library LINCS L1000 Chem Pert
Set type: genes differentially expressed after treatment with a drug or compound
Resource: https://clue.io/

Up-regulated or higher (24):
- GZMK (granzyme K)
- BAX (BCL2 associated X, apoptosis regulator)
- DNAJC9 (DnaJ heat shock protein family (Hsp40) member C9)
- DDB2 (damage specific DNA binding protein 2)
- PTPRF (protein tyrosine phosphatase receptor type F)
- RAD50 (RAD50 double strand break repair protein)
- DYNLL1 (dynein light chain LC8-type 1)
- CHRDL1 (chordin like 1)
- CBFA2T2 (CBFA2/RUNX1 partner transcriptional co-repressor 2)
- ETS2 (ETS proto-oncogene 2, transcription factor)
- GNB5 (G protein subunit beta 5)
- CASC3 (CASC3 exon junction complex subunit)
- CACYBP (calcyclin binding protein)
- NPM1 (nucleophosmin 1)
- KIF18B (kinesin family member 18B)
- LOXL1 (lysyl oxidase like 1)
- RBM6 (RNA binding motif protein 6)
- CLPX (caseinolytic mitochondrial matrix peptidase chaperone subunit X)
- DSG2 (desmoglein 2)
- CDK2 (cyclin dependent kinase 2)
- NAXD (NAD(P)HX dehydratase)
- AIMP2 (aminoacyl tRNA synthetase complex interacting multifunctional protein 2)
- ARTN (artemin)
- ITGB5 (integrin subunit beta 5)

Down-regulated or lower (55):
APOA1, FAM149B1, EDA2R, CACNB1, REEP5, RGS5, SPAG7, CASP10, TMEM230, STUM, APMAP, ATP6V0E2, ARHGAP33, NALF2, TRPM3, ASPH, SOX11, PLXNA1, ALDH18A1, DDR2, CARMIL1, GNA15, DNAH17, HDAC6, CRB1,
NQO2, EPS8L1, SLC3A2, CA4, DKK3, HBB, CACNA1I, FBXW10B, RPL18, RREB1, SPEN, GMFB, COMT, NOLC1, ABCC6, NPEPL1, PKLR, CEP85, REEP4, COPZ2, FPGS, FGF14, ADM, LEPR, ANK1,
RPAP1, EID1, RETREG2, TDRD3, RPA1
